Gene list: Long-Range Prevalent Reorganized State GSE103053 1
Species: Mus musculus
Database: Enrichr library RNAseq Automatic GEO Signatures Mouse
Study: GSE103053
Set type: genes differentially expressed between conditions of a GEO RNA-seq study

Up-regulated or higher (250):
A930004D18Rik, Abcc4, Adar, Adgrg6, Adora1, Afap1, Aff3, AI314180, Amfr, Amz1, Ankrd34a, Anpep, Ap3d1, Aqp5, Aqp8, Dok1, Atf3, Atn1, Atp1a4, Atp6v0c, Atp6v1c1, Atp6v1d, Atp6v1h, Bcar1, Bex3,
Bhmt, Bmi1, Brdt, Cacng7, Cass4, Ccdc137, Ccdc22, Cd37, Cd63, Cdh6, Cebpd, Cemip, Cenpv, Cib1, Cilp2, Cited2, Cnppd1, Cntfr, Cobll1, Cracd, Creb3, Ctsl, Cubn, Cyp11a1, Dab2,
Ddah1, Dedd, Disp2, Dlk1, Dmrt1, Dmrt3, Dnmt3a, Drc4, Dusp4, Dusp6, Ehd2, En2, Eno3, Epha2, Erbin, Etnk1, Etv4, F2r, Fam171b, Fbxo40, Fgf10, Flrt3, Frmd8, Gas7, Gata4,
Gata6, Gbx2, Gdpgp1, Gm12397, Gusb, Hapln4, Hbegf, Hmga2, Hnf1b, Hoga1, Homer2, Hoxa10, Hoxa11, Hoxa4, Hoxa7, Hoxb13, Hoxb4, Hsp25-ps1, Hspa12b, Hspb1, Hunk, Ildr2, Inka2, Irf2bpl, Irs3,
Itm2b, Kctd10, Kdm2b, Kirrel2, Klhl18, Lats2, Lgals1, Llgl2, Lmna, Lmo2, Lrp2, Lrrc58, Lrrk1, Ltbr, Lyn, Fez1, Mapk4, Mcl1, Meis1, Meis2, Mfsd1, Mfsd11, Mkrn1, Mmp14, Mmp9,
Mrm3, Mtss1, Mtus2, Myd88, Naprt, Natd1, Nav3, Nceh1, Nckap1l, Nckap5l, Necab2, Nefh, Neo1, Nfe2l2, Nfkb1, Nfkbie, Npl, Nr1h3, Nrg1, Nrg2, Nynrin, Pard3, Pcdhb17, Pcdhga10, Pcdhga4,
Pcdhgb6, Pcsk7, Pdgfra, Pdlim1, Peg10, Phlda1, Pik3r1, Pitpna, Plce1, Plin2, Pmaip1, Pml, Pmm2, Pnp, Pofut2, Polr2a, Pop1, Pou2f2, Ppp4r1, Prex2, Prkrip1, Prmt2ip, Prob1, Prodh, Ptgr1,
Ptpn23, Ptpn9, Pura, Pwwp3b, Rab31, Rarg, Rasgrf2, Rassf3, Renbp, Rgs20, Rhob, Rreb1, Rsad1, Runx1, S1pr2, Sik1, Sipa1l3, Slc25a44, Slc30a4, Slc35g3, Slc4a2, Slc7a2, Smcr8, Snx7, Sobp,
Sox18, Spata31d1b, Spry4, Sqstm1, Srxn1, Stambpl1, Surf1, Syde1, Syde2, Synpo2l, Taf7l, Tcf12, Tcf15, Tcf20, Tchh, Tex15, Tfec, Tgfb1i1, Tmem126a, Tmem200c, Tmem62, Tmem9b, Tnrc18, Tsc22d1, Txnrd1,
Tysnd1, Ube2e1, Ube2j1, Ube2l6, Unc45a, Ust, Vps29, Vps53, Washc2, Washc5, Wdr81, Wipf1, Zbtb21, Zdbf2, Zeb1, Zfhx3, Zfp125, Zfp282, Zfp617, Zfp618, Zfp759, Zfp764, Zmiz1, Zmym3, Zyx

Down-regulated or lower (250):
A4galt, Aass, Acap1, Acly, Adam19, Adam23, Adgrg1, Aff1, Amer1, Ano9, Apobec3, Apod, Arhgap30, Arhgef18, Arl14epl, Arln, Atp2b4, Atp6v0a4, Rad54l, AU018091, Auh, AW551984, Bri3bp, Brpf3, CAAA01093181.2,
Cadm1, Calb2, Calca, Casp3, Castor1, Cc2d2a, Ccdc121, Ccdc187, Ccdc60, Cchcr1, Cdc37l1, Cdca3, Cdh1, Cdh3, Cdhr1, Cecr2, Cemip2, Cep55, Cers4, Cfap144, Cfap47, Chmp4c, Cisd3, Clstn3, Col2a1,
Cpne5, Cpne9, Cpsf4l, Crocc, Cspg5, Ctcfl, Dcun1d4, Ddx3y, Dhcr7, Dmtn, Dnaaf3, Dnah8, Dner, Dock1, Dppa3, Dstn, Dtd1, Eif2s3y, Emb, Esco2, Esrp1, Evc, Fam111a, Fam167a, Fat2,
Fchsd2, Fdft1, Fgf17, Fmr1nb, Fry, Fryl, Fxyd6, Gad1, Gfpt2, Gli1, Gli2, Glod5, Gm10340, Gm15091, Gm2098, Gm21983, Gng3, Gpc3, Gpt2, Grk6, Gstp2, H2az2, Hck, Hmgcr, Hmgcs1,
Hormad2, Hsd17b10, Hsf2bp, Hydin, Ifitm1, Ifitm2, Ift57, Igf2bp2, Igsf23, Igsf9, Impa2, Impdh2, Insig1, Isoc1, Itga9, Jak3, Kat6b, Kdm5b, Kif5a, Klf4, Klhl13, Klk8, Krt42, Ldhc, Lig1,
Lima1, Lipc, Sap25, Lrrc34, Lsm14b, Macroh2a1, Manba, Map4k2, Mapk13, Mdc1, Mical1, Mitf, Mnd1, Mov10, Mrpl24, Msmo1, Myo3b, N4bp3, Nanog, Neb, Nfasc, Nlrp4a, Nnat, Notch4, Nsg2,
Nup210, Oas1a, Oas1d, Oas1g, Ooep, Pald1, Parp1, Pcmtd1, Pcsk1n, Pdcl2, Peg3, Pkp4, Plcb3, Plcxd1, Pnma5, Pof1b, Ppfia4, Ppp4r4, Prdm1, Prdm14, Primpol, Prrc1, Ptch1, Ptprf, Ptprj,
R3hdm1, Rab27a, Ralgps2, Rasgrp1, Rbbp5, Rbm4b, Rell1, Reps2, Rgs9, Rhox5, Rimbp2, Rnaseh2b, Rpap1, Rps6ka5, Rsph1, Runx1t1, Sash1, Sbk1, Schip1, Scml2, Scn9a, Sema4d, Septin9, Serinc5, Sesn3,
Sfi1, Sfmbt2, Sfrp1, Sgo2b, Sh3gl2, Shisa2, Slc25a1, Slc37a1, Slc45a4, Slc4a5, Slc6a6, Slco4c1, Slfn9, Smc1b, Snhg11, Sorl1, Sptbn2, Srebf2, Suclg2, Taf9b, Tcea3, Tdrd12, Tfeb, Tiam1, Tmem131l,
Tmem81, Tmprss13, Tmsb10, Tnip1, Trim13, Tubb2b, Tubb3, Uba1y, Uchl1, Ucp2, Ulk1, Usp26, Usp48, Utrn, Uty, Vamp7, Vwf, Wwc1, Xlr3a, Yes1, Zbtb32, Zbtb44, Zfp993, Zfy1, Zic2
